Omeprazole-415 mg/kg in Corn Oil-Rat-Liver-3d
Rattus norvegicus, Enrichr library DrugMatrix

Set type: genes differentially expressed in rat or human cells and tissues after a compound
Resource: https://ntp.niehs.nih.gov/drugmatrix/

Up-regulated or higher (317):
Irak1, Uqcrc2, Slc48a1, Selenbp1, LOC302085, ARD1, Tmem150a, Acat1, Araf, Rps10, Tat, Nme2, Rab5if, Cavin3, Kmt2b, Psmb4, Bola3, Reep6, Fth1, Serpina10, Psmc4, C1qbp, HSD3B, Gstp1, Grhpr,
Acaa1b, Pgrmc1, Cpq, Rnf10, Mrps30, Slc25a10, Slc27a2, Tor1a, Ndufb11, Psmd4, Rex1bd, Atp5f1d, Snx3, Akr7a3, Akr1a1, Ipo7, Retsat, Pxmp4, Coa5, Acadvl, Gclm, Mcrip2, Fkbp11, Aox1, Tcp1,
Mtch2, Mrpl16, Rpl23, Mbl1, Psmc1, Sub1, Wdr83os, Clu, Gadd45gip1, Vps29, Rack1, Rps19, Ppa1, Ndufa5, Psma1, Nupr1, Hmgcs1, Gsr, Ninj1, Ndufs2, Psma5, Higd2a, Atp5mc1, Adprs, RGD1564906,
Fech, Hspe1, Acaa2, Grpel1, Tm4sf4, Apoa2, Txn1, Nipsnap3a, Alas1, Mrps25, Rps20, Aasdhppt, Tmt1a, Ccdc47, Mrps18b, Hikeshi, Mrpl30, Rheb, Rpl39, LOC685548, Ei24, Hao2, Emc3, Selenop, Psma4,
Icam1, Mrpl53, Ubqln1, Pmpca, Stbd1, C5h1orf210, Cox19, Rpl29, Gstt3, Rexo2, Mrps31, Pef1, Sdf2l1, Ywhah, Sdcbp, Tmem14c, Cyp3a23-3a1, Hadhb, Guk1, Gc, Etf1, Adrm1, Mrps9, Sod2, Pole4,
Psmd5, Clic2, Usp5, Rpl12, Sod1, Abcc3, Psme4, Timm13, Tarbp2, Comtd1, Anp32e, Pold4, Cideb, Trap1, Tmem223, Psmc2, Psmd13, Psat1, Pabir1, Msmo1, Stard10, Akr1d1, Slc3a2, Enpp2, Afg3l2,
Cpt1a, Farsb, Dynll2, Selenof, Nsun2, Mrpl41, Tmem97, Bzw1, Gstm1, Gsta3, Srm, Pfdn2, Hadh, Cbs, Slc22a18, Ppp2r1b, Msrb1, Eif2s2, Cisd1, Ugt2b15, Micos10, Slc22a1, Cmpk1, UGT1A6, Cops9, Ssna1,
Immt, Tmem147, Ran, Ces1c, Bsg, Paics, Psmb3, Pdcd6, Tsku, Vdac3, Psmb2, Ptgr1, Herpud1, Fmo5, Gclc, Shfl, Lyplal1, Ccl22, Manba, Tardbp, Cyb5a, Sccpdh, Rpl18, Hspa8, Ugdh,
Plau, Ctsd, Lamtor4, Tmem205, Chchd6, Psmb7, Nudt7, Mgst1, Insig2, Ephx1, Psmd11, Hcfc1r1, Gys2, Mrpl17, Acsl4, Fam98a, Ak3, Depp1, Dram2, Prdx1, Hprt1, Manf, Nit1, Pcbp1, Decr1,
Chordc1, C5l1, Osgin1, Hspb8, Cmbl, Sult1e1, Tprg1l, Ppcs, Cyp2c6, Cyp2a2, Pgam1, Ndufs7, Idi1, Timm23, Auh, Aldh3a2, Sdhb, Dhdds, Psmc5, Acsm2, Pck1, Lamtor2, Clpx, Gsta2, Cyp2e1,
Tfrc, Fcf1, Dhrs1, Fbxo9, Sar1b, Esd, Tars1, Rdh16, Hibadh, Psmd12, Hsd3b7, Me1, Glyatl2, Pacc1, Mrfap1, Arpin, Usp14, Pbld1, Taldo1, Atp5f1a, Bcap31, Eif4ebp1, Btf3, Creg1, Mif,
Plbd2, Cyp7a1, Nqo1, Vdac2, Ccs, Timm8a1, Psmd2, Rpl6, Zwint, Cyp1a2, Akap4, Psma6, Asns, Cyp1a1, Psmd6, Ncln, Cxcl1, Lgals8, Tubb4b, Cyp51, Stmp1, Nipsnap1, Mal2, Creld2, Npm1,
Ppm1a, Psmd3, Gars1, Rad23b, Gbe1, Adi1, Wbp2, Ugp2, Abcb6, Ces1e, Yars1, Mpc1, Cpt2, Ipo4, Perp, Rpsa

Down-regulated or lower (283):
Aadat, Abca8a, Abcb11, Abcc6, Acadl, Acadm, Acads, Acly, Acsl1, Adh1c, Adora3, Adtrp, Ahcy, Alad, Alcam, Ang, Ankrd13c, Apcs, Apoa1, Apoa5, Apoc1, Apoe, Arap1, Arf5, Aspg,
Atf3, Atp5mc2, Atp5mf, Atp5pb, Atp5po, Avpr1a, Azgp1, Baat, Banf1, Bckdhb, Btg2, C1qa, C1qb, C1qc, C3, C4bpa, C4bpb, C9, Ca3, Calm2, Canx, Capn15, Carhsp1, Ccdc126, Ccdc80,
Ccl6, Cd302, Cd74, Cdc50a, Cdip1, Cdo1, CES5, Cfi, Chst10, Col18a1, Col4a1, Comt, Cox7b, Cp, Cpb2, Cpn1, Crem, Crot, Csad, Csrp1, Cth, Cxcl12, Cyp17a1, Cyp2c11, Cyp2c22,
Cyp2f4, Cyp3a18, Cyp4f6, Dab2ip, Dapk1, Ddc, Dgat2, Dhtkd1, Dio1, Dnase1l3, Uox, Dnpep, Dpyd, Dpys, Dusp2, Ebp, Ece1, Eci3, Eef2, Ethe1, F10, F5, Faap24, Fabp1, Fabp7,
Fads2, Fahd2a, Fasn, Fbp1, Fbxw5, Fcna, Fetub, Fgb, G6pc1, Gamt, Gck, Gckr, Ghdc, Gjb1, Gk, Gldc, Glod5, Gls2, Glul, Gne, Gnmt, Gucy1b2, Gusb, H1f0, Haao,
Hacl1, Hal, Helz2, Hmga2, Hnrnpm, Hp, Hrg, Hsd17b10, Hsd17b6, Ibsp, Id2, Ier2, Inhbe, Inpp5d, Ip6k1, Irf2bpl, Isca2, Itih3, Itih4, Jun, Khk, Klf6, Pnp, Kynu, Ldha,
Ldhal1, Lipc, LOC100125365, LOC120101643, Lrp1, Maob, Map2k5, Mdh2, Mgat3, Mgat4b, Mlycd, Mtarc1, Mtarc2, Mxd4, Myh9, Napa, Nfe2l2, Nit2, Nlgn2, Nnt, Notch2, Npc2, Nptxr, Nr1h4, Nrep,
Nt5e, Oaf, Orm1, Os9, Otc, P4hb, Pah, Pdia3, Pdia5, Pecr, Pemt, Pgk1, Phlda3, Pklr, Plaat3, Pld2, Pnrc1, Pon1, Pon2, Popdc2, Ppp1r3c, Prdx4, Prodh2, Prph, Pts,
Pttg1ip, Pxmp2, Pyroxd2, Rarres2, Rbis, Rbm8a, Rbp1, RGD1561181, RGD1565157, RGD1565889, Rida, Rmnd5a, Rnase4, Rnf19a, Rpl10, Rps15, Rps17, Rps3a, Rps6, Rrp7a, RT1-Da, Scarb1, Scn4a, Scp2, Sds,
Serp1, Serpina11, Serpina3c, Serpina3m, Serpina3n, Serpind1, Serping1, Slc10a1, Slc22a7, Slc25a20, Slc25a25, Slc25a30, Slc37a4, Slc39a8, Slco2b1, Slpi, Sparc, Spp2, Sptbn1, Srd5a1, Srsf11, Ssx2ip, Stac3, Stat2, Stmn1,
Stt3b, Sult1a1, SULT1C1, Sult2a1, Swi5, Tacr1, Tagln2, Tbca, Tmed7, Tmed9, Tmem176a, Tmem256, Tnf, Tnfrsf9, Tpcn1, Tram1, Tsc22d1, Tst, Ube2b, Upb1, Uqcrh, Urod, Use1, Uso1, Vegfa,
Vkorc1, Vps51, Vtn, Wbp1l, Wfdc2, Zfp36, Zfp36l1, Znrf1
